Organism: Rattus norvegicus
Source: Enrichr library DrugMatrix
Set type: genes differentially expressed in rat or human cells and tissues after a compound
Resource: https://ntp.niehs.nih.gov/drugmatrix/

Up-regulated or higher (270):
Chchd3, Plin3, Zfp36l1, Vegfa, C1qbp, Bri3, Snrpel1, Mcrip2, Sdf4, Dohh, Ccng1, RGD1561181, Tmed9, Baz1b, Cycs, Gem, Plk2, Ackr3, Chd4, Esd, Ptcd3, Rpl10a, Calm3, Tmed2, Nfe2l2,
Ndufa3, Ipo13, Os9, Wls, Sar1b, Rps11, Depp1, Npm1, Slc25a4, Dnajc15, Rpl10, Mdh2, S100a4, Ywhah, Tomm22, Rpsa, Plpp7, Prodh1, Rgs2, Scn7a, Rpl12, Acta2, Cltc, Pitrm1, Mtus1,
Smim7, Mfn2, Txnip, Nedd4, Alas1, Sik1, Rpl23, Mybpc3, Ccdc47, Rbm18, Pkdcc, Nlgn2, Vps25, Inhbe, Mtm1, Tyrobp, Serbp1, Id2, Osbpl9, Myadm, Psme2, Fgf9, Mrps5, Slc4a1ap, Fmc1,
Tmed10, Dusp5, Tppp3, Junb, Macroh2a1, Trappc2l, Atp5f1a, Rpl32, Decr1, LOC690109, Tpm4, Ppp4r3a, Phb2, Wbp2, Ipo7, Clic5, Tcea3, Btg2, Arhgef7, Ppp2ca, Timm10, Tbc1d22b, Ciao2b, Zfp36l2, Dcxr,
Rps19, Mxd4, Hrc, Mmrn2, Hnrnpm, Bpnt1, Rnasek, Tubb4b, Lrpprc, Cx3cl1, Hadhb, Gsta2, Nexn, Arhgap21, Pcca, Ankrd10, Pgm5, Adamts1, Myh9, Spcs3, Acadvl, Trim35, Ndufa5, Actn2, Popdc2,
Egr1, Rrad, C10h17orf58, Lhfpl6, Anxa5, Ctbs, Bola1, Pnrc2, Tns1, Gpnmb, Acaa2, Arl8b, Grpel1, Mavs, Rps20, Glod5, Cmbl, Nisch, Adora3, Phlda1, Cd63, Arl2bp, Hspb6, Ppfibp1, Commd10,
Sdcbp, Dapk1, Polr2f, Cryab, Cert1, Eif4a1, Afg3l2, Dync1li2, Cyb5b, Nfib, Furin, LOC120101643, Rela, Ndufa10l1, Cog2, Tnni3, Cdv3l1, Hspe1, Mmp2, Rreb1, Egln3, Ndufs7, Mypn, Ccl6, St3gal6,
Banf1, Fahd2a, Nptxr, Faap24, Fos, Pnrc1, Klf6, Cav1, Atp5f1d, Fkbp1a, Egln1, Zfp36, Tgoln2, Kmt5c, Id1, Eif5b-ps1, Sult1c2a, Slc38a2, Kgd4, Cfl1, Pdp1, Mif, Dlat, C17h6orf62-ps1, Tacr1,
Hrg, Mrpl42, Spag9, Rps6, Rnpep, Rpl39, Penk, Ank2, Bola3, Rbbp7, Hipk1, Cand1, Anapc5, Pld2, Rhoc, Lamtor2, Bzw2, Ints13, Slc25a30, Anxa2, Plxnb1, Hspb8, Gja1, Acta1, Rps15,
Coq10a, Lsp1, Npy, Fth1, Med1, G0s2, Tfrc, Cox8b, Asxl1, Klf4, Bsg, Slc16a1, Mmp15, Rnf10, Bag3, Scn4a, Tagln2, Pecr, Fblim1, Cops9, Herpud1, Tspan12, Adprhl1, Med25, Ndufb5,
Timm8a1, Ptpa, Ankrd13c, Ivns1abp, Dennd5a, Ankmy2, Habp4, Mier1, Eif3h, Dnlz, Hadh, Htra3, Bckdhb, Ier2, Cebpd, Dnajc8, Anxa1, Ndufb10, Flna, Id3

Down-regulated or lower (330):
Abca8a, Abhd14b, Abhd18, Abi3bp, Acadl, Acads, Acot13, Acsl1, Acss2, Adam15, Adamtsl4, Agrn, Ak3, Akap12, Akr1a1, Alas2, Amfr, Ammecr1l, Ankfy1, Anp32e, Apoo, Appbp2, Araf, Arid2, Arl6ip5,
Atp1b1, Atp5f1c, Atp5mc1, Atp5mc2, Atp5mc3, Atp5pb, Babam2, Bach1, Baiap2, Bckdk, Btbd1, C18h18orf32, Ca14, Casq1, Casq2, Cavin1, Cavin3, Cblb, Ccdc80, Ccnd2, Cct2, Cdadc1, Cdc42, Cdkn1a, Chpt1,
Cidea, Cisd1, Cisd2, Ckm, Clic2, Clpp, Clta, Clu, Coa5, Col4a5, Col5a1, Col5a3, Col6a3, Copb2, Cops6, Cox10, Cox5a, Cox6a2, Cox7b, Cpd, Cpne3, Cpt1b, Crat, Cs, Csde1,
Csrp3, Ctbp1, Cyp4b1, Dcn, Dctn5, Ddx6, Dhrs11, Dlc1, Dot1l, Dstn, Echs1, Eci3, Eef1b2, Eif2s1, Eif3a, Eif4ebp1, Eln, Emc3, Fabp4, Fam120a, Gadd45a, Gadd45gip1, Gatad2b, Gbe1, Gfm1,
Gpat4, Gpc1, Gpx3, Gstm5, Guk1, H1f0, Hacd2, Hhatl, Hmg20b, Hopx, Hspa5, Hspb7, Htra1, Ibsp, Idh3g, Ifngr1, Igfbp5, Immt, Inha, Inpp5a, Irf7, Itgb1bp2, Itm2c, Ivd, Jtb,
Jup, Kansl3, Kcnk3, Kcnt1, Khk, Klf15, Klf9, Kmt2b, Kpna3, Kpnb1, Lage3, Lamp1, Laptm4b, Ldb3, Ldha, Ldhb, Ldhd, Lgals1, Lmcd1, Ltbp4, Luc7l2, Lypla1, Macrod1, Man1a1, Mef2a,
Mfge8, Mgat3, Mgp, Mims1, Mlip, Mlycd, Mmp14, Mpc1, Mrpl15, Mrpl28, Mrpl41, Mrpl45, Mrps16, Mrps23, Mrps27, Mrps28, Mrps33, Mrps35, Msl3, Mtch2, Mylk3, Nap1l4, Napa, Ncbp1, Ndufb11,
Ndufb7, Ndufs2, Ndufs6, Ndufv2, Nedd8, Nme2, Nmnat3, Nop53, Nr0b2, Nrep, Oxnad1, Pabir1, Papss1, Pccb, Pcolce, Pde4dip, Pdk1, Pdk4, Pdlim3, Pfdn5, Pfkm, Pgam1, Pgk1, Pgm2, Phldb1,
Phpt1, Pip4k2c, Pitpnb, Pklr, Plaa, Plcg1, Plekhf1, Pln, Plpp3, Postn, Ppp1ca, Ppp1r14c, Ppp1r9b, Ppp3ca, Prdx2, Prex1, Prph, Psenen, Psma6, Psmb4, Psmb7, Psmc2, Psmc5, Psmd13, Psme1,
Psme4, Pth2r, Ptp4a3, Pts, Puf60, Pxmp2, Pyroxd2, Qki, Rabl6, Rack1, Ramp2, Ran, Rev3l, Rexo2, Rgs5, Rheb, Rhoa, Rnase4, Rpl29, Rpl35a, Rpl6, Rps17, Rps7-ps20, Rrm1, Rtn2,
S100a1, Scp2, Sdhd, Selenbp1, Selenof, Selenoh, Selenop, Selenow, Septin2, Sert1, Sesn1, Sh3bgr, Slc12a7, Slc25a3, Slc25a36, Slc35f5, Sln, Smad5, Snw1, Sorbs1, Sorbs2, Sparc, Sparcl1, Spink8, Stard7,
Stau2, Stmn1, Stmp1, Strap, Sub1, Suclg1, Sult1a1, Sumo3, Swi5, Tbce, Tcf4, Tcp11l2, Timm21, Timp4, Tjp1, Tle5, Tmcc2, Tmem11, Tmem126a, Tmem134, Tmem147, Tmem14c, Tmem205, Tmem256, Tmem65,
Tnfrsf12a, Tob2, Tpd52l1, Tpm1, Tpt1, Trak2, Trappc6a, Trim72, Tsc22d1, Tspan3, Txlnb, Txn1, Ube2b, Ube2g1, Ube2z, Uqcrc2, Uqcrh, Urod, Usp38, Usp5, Usp7, Vdac2, Vegfb, Vps51, Vtn,
Wdr13, Ybx1, Ybx3, Ywhag, Zeb1

Set: Moxonidine-17 mg/kg in CMC-Rat-Heart-5d
